Organism: Mus musculus
Source: Enrichr library RNAseq Automatic GEO Signatures Mouse
Set type: genes differentially expressed between conditions of a GEO RNA-seq study

Up-regulated or higher (250):
1810049J17Rik, 2510039O18Rik, 5031439G07Rik, Acap3, Acot4, Adgre5, Adra2b, Adss1, Afp, Ago2, Ankrd13a, Ankrd63, Apbb2, Apc2, Apoa2, Arl14epl, Armc5, Asb7, Atp6-ps, Atxn1, Atxn7l3, B230217C12Rik, BC035947, Bcam, Bco1,
Bmp8a, C2cd2l, C3, Cacna1g, Capn1, Cbln2, Cbx3-ps6, Ccdc85c, Ccdc92b, Cd40, Cdon, Cdr2l, Cers1, Chrm4, Chst11, Cldn3, Cnpy4, Coxfa4l2, Crabp1, Creb3l2, Ctdsp1, Ctxn1, Dbn1, Des, Dmrtc1a,
Dnmt3l, Dpysl2, Dtx3l, E2f1, Efhd2, Eif4ebp3, Elf4, Endod1, Hlf, Ephb4, Esyt1, Ethe1, Exoc3l, Fam234a, Fam236f, Fem1a, Fkbp6, Foxj1, Frem1, Galnt17, Galnt6, Gdap1l1, Galt, Git1, Gli2,
Glo1-ps, Gm10135, Gm10232, Gm10382, Gm12033, Gm12094, Gm12291, Gm12335, Gm12537, Gm12715, Gm13169, Gm13241, Gm13378, Gm13394, Gm15801, Gm17669, Gm20431, Gm20479, Gm29216, Gm3362, Gm42878, GM43796, Gm4735, Gm5422, Gm5537,
Gm5586, Gm5799, Gm7336, Gm7964, Gm8783, Gm9788, Gm9800, Gmip, Gmpr, Gna15, Gnb2, Gpc1, Gpr153, Gpr4, Gpr75, Gprc5b, Grn, H1f4, H3c1, Hhipl1, Hipk1, Hmgb1-ps3, Hr, Hs1bp3, Icam4,
Igdcc4, Il9r, Itpkb, Itpripl1, Jak3, Jund, Kdm5c, Kif21b, Klhl26, Klhl36, Lasp1, Lgals7, Lgi3, Lmf2, Lpin1, Lrfn3, Lrp11, Mad2l2, Mavs, Mef2d, Megf8, Mn1, Mpp2, Mrpl23-ps1, mt-Co1,
mt-Cytb, mt-Nd1, mt-Nd2, mt-Nd5, mt-Nd6, Mtcl2, Myd88, Mymk, Ncs1, Nfatc4, Nlgn2, Nol3, Ntn1, Oas3, Oasl2, Obsl1, Pagr1b, Panx1, Pcbp4, Pdcd5-ps, Pear1, Pfkl, Phyhip, Pla2g3, Plcd1,
Plcd3, Plekhh3, Plod1, Plxdc1, Pmepa1, Pnpla2, Ppp1r13l, Prag1, Prcp, Prdm8, Prob1, Prr12, Prrc1, Ptger1, Ptp4a3, Ralgds, Rara, Rassf5, Rbmyf7, Rd3, Rfng, Rgmb, Rhbdf2, Rhobtb2, Rin3,
Rnpepl1, Ror2, Rpl6l, Rtn4rl2, Sdc3, Sema3f, Shkbp1, Slamf1, Slc15a3, Slc16a3, Slc19a3, Slc25a39, Slc29a1, Slc29a3, Slc29a4, Slc4a4, Smurf1, Snai1, Sorcs2, Srm, Tars3, Tbc1d9, Tchh, Tead2, Tmc5,
Tmem115, Tmem163, Tmem184b, Tmem221, Tmub1, Tnfrsf8, Tpt1-ps5, Tram2, Trem2, Tsc22d4, Tsen34, Tshz3, Ttc7, Tubb3, Tubb4b-ps2, Ush1c, Usp51, Xxylt1, Yipf3, Zfp316, Zfp319, Zfp853, Zfp986, Zfpm1, Zmiz1

Down-regulated or lower (250):
Clxn, Schip1, Rpl36a-ps3, Cpxm2, Zfp182, Rhox4e, Gm17771, Xlr3a, Wdr17, Gm8319, Slc4a5, Taf1d, Gm20937, Uros, Ankef1, Poln, Dnai7, Cdc20b, 4930447C04Rik, Snx16, Gm28700, Asb5, Xlr3c, Dyrk4, Fam98a,
Gm6286, 4930524B15Rik, Spata6l, Ssbp1, Lrrc39, Col9a3, Gm17067, Tc2n, Pnma5, Smpdl3a, Gm29797, Bbs4, Cttnbp2, Ppp1r9a, Katna1, Zcchc3, Onecut2, Zfp992, CH25-588N10.2, Abhd12b, Gm4835, Zfp808, Pdzrn4, Gm15109, Drc1,
Cdkn1b, Skap2, Gm42420, Gm2832, Nckap5, Nkain4, Tdrd12, Gm21977, Rhox2a, Atrx, Bod1l, RP23-108H19.3, Gm8116, Zfp729b, Efcab10, Trpm8, Pstk, Nlrp4c, Gm10046, Tbata, Best1, Utp14a, Trpc4, H2ac4, Scd3,
Zfp946, Zcchc12, 3110001I22RIK, Gm6054, Mpzl2, Krt18, Ccdc24, Cep120, Syne4, Pramel3c, Gm20474, Piwil1, Edn3, Dppa5a, Hmmr, Gm12411, Dbx2, Xlr4a, Plekhs1, Zfp607a, BC049715, Otx1, Napb, Lepr, Ergic2,
Mlh3, Pramel3e, Perp, Rilpl2, Zc3h8, Oxct2b, Epcip, Polq, GM11518, Spns3, Efhc2, Terb1, Gm17084, Acp5, 1700020N15Rik, Spint5, Gm5930, Cimip5, Zfp389, Pde6b, Ift88, Pgbd5, Pramel3b, RP23-62O7.9, Lancl3,
Cenpk, Vma12, Gm5837, Adam33, Agbl4, Rhox6, Rpsa-ps12, Dppa4, Zic5, Pde1c, Zim1, Gm6741, Ccdc152, Prpf39, Mfng, Ano1, Ushbp1, Spata1, Cab39l, RP23-457I3.2, Msln, Pnisr, Gm4366, Cnpy1, Rpl19-ps11,
Rimbp3, Zdhhc17, Hoxb5, 4921517D22Rik, Plce1, Spns2, Fxyd2, Bin2, RP23-253I14.4, Dcaf8l, Xlr3b, Upp1, Ptprb, Rgs11, Sorbs2, Btbd16, Catsper2, Gm13135, Lbhd2, Tceal3, Zcchc7, Atp1b1, H2-T7, Entrep3, Six4,
Ormdl1, Cd72, Syt16, Gm20458, Pgk1-rs7, Ddx43, Gm12643, Nfe2, Adamts10, Ccdc172, Krtap17-1, Rsph9, Gm43540, Grb7, Npffr1, Six1, Tnni3, Zglp1, Chchd6, Ankrd66, Inhca, Mcf2, Krt77, 2610021A01Rik, Gm11249,
Dst, Supt20, Plek2, Ttn, Slc26a5, Tcl1b2, Prss8, Pcp4l1, L2hgdh, H2-Q2, Ttf1, Zfp42, Sgcg, Xlr4b, Jsrp1, Pou5f1, Msh4, Ppig, Ccnl2, Parp6, Gm18558, Adh6a, Sofu1, Tph1, Pla2g4f,
Gch1, Shisa3, Prmt8, Ptpn18, Anxa11, Etv2, Nmd3, Efcc1, Bnc1, Bcl2l14, H2-T11-ps, Zscan12, Taf1c, Fam151a, Ubxn10, Mbd4, Tex19.1, Sgk3, Ttc38, Tnfrsf25, Zfp638, Rps15a-ps7, Rad9b, Cfap96, Pnldc1

Set: Tyrosine Ephb2 Spermatogonia Culture GSE141401 1
Study: GSE141401
